Set: CXCR4 knockdown 96h HEPG2
Species: Homo sapiens
Database: Enrichr library L1000 Kinase and GPCR Perturbations
Set type: genes differentially expressed after knockdown, knockout, mutation or overexpression of the named gene
Resource: https://clue.io/

Up-regulated or higher (300):
AAK1, AAMDC, ADAM22, ADAM5, ADAMTS5, ADARB2, ADRA1A, AKAP3, AMOT, ANGEL2, ANKS1B, ANP32CP, AP4E1, APAF1, APBA1, AQR, ASCL2, ATF7, ATP2B3, ATXN3, AURKC, B3GALT1, B3GAT1, B9D1, BAZ2A,
BAZ2B, BEST1, BRS3, C19orf73, C5AR2, CACNA1C, CADPS, CALCR, CCDC134, CDH20, CDH9, CDK13, CELA2B, CHRNB4, CLDN14, CPA2, CPEB3, CPLANE1, CRHR2, CT62, CTAGE1, CTRL, CYP2D6, CYP2U1, DCAKD,
DEFB126, DHX58, DIAPH2-AS1, DISC1, DLGAP1, DLGAP2, DMC1, DNASE1, DPY19L1P1, DTNB, DYRK1A, EDRF1, EEF1G, ELK1, EPHA5, EPN2, EYA3, F2RL3, FABP2, FAM13C, FAM224A, FAM76A, FBXO22, FBXW10B, FCGR1A,
FER1L4, FETUB, FLJ20712, FRMPD4, FSCN2, FSTL4, FUBP3, GABRA2, GABRA4, GABRQ, GAK, GALR2, GID4, GNAT1, GOLGA6A, GPATCH2L, GPR135, GPR45, GPX5, GRIN2B, GRM5, GRM7, HCG4B, HCN4, HRH3,
HRH4, HS3ST3B1, IDUA, IFNA5, IFNW1, IL17A, IL1B, IL21, IL22, IL3, IL5RA, INO80D, INTS3, IQSEC3, ITIH4, KCNB2, KCND1, KCNJ10, KCNV1, KIF26B, KLHL25, KRTAP2-4, KRTAP4-7, LATS1, LGALS13,
LINC01587, LOC100127886, LOC100130331, LOC100130741, LOC100131510, LOC100287483, LOC100507164, LOC100507284, LRRN2, LZTS1, MAGEC3, MAML3, MAP3K12, MAP3K7, MAPK8IP3, MASP2, MAU2, MBD5, MBNL2, MCM3AP, MGAT5, MGC2889, MOCS1, MPIG6B, MS4A5,
MTRF1L, MYH7B, MYO7B, NAA40, NACA2, NECTIN1, NEURL1, NEUROG3, NLGN3, NOL10, NOL12, NOP14-AS1, NPHP1, NPY2R, NR2C1, NR6A1, NSUN7, NYX, ONECUT1, OPRM1, OR10H2, OR1A2, OR1E1, OR2J2, OR3A3,
OR52A1, OR7E156P, OR7E24, OSBPL7, PABPN1, PAK1, PAOX, PAX9, PCDHA6, PCDHGA11, PCDHGA9, PCNX1, PCNX2, PDIA2, PDZD7, PHF2, PHLPP1, PIK3R4, PKD1L1-AS1, PKD2L2, PKDREJ, PNLIPRP1, POM121L9P, PPP4R2, PPP4R4,
PRKCE, PRO2964, PVT1, RAD51B, RALGPS1, RARS2, RASA1, RBMXL2, RGS12, RGS7, RHO, RNF17, RPAP1, RPL18, RPL23A, RPL30, RPL37, RPL39, RPL41, RPL7A, RPLP1, RPS10, RPS13, RPS14, RPS18,
RPS23, RPS24, RPS6, RRP1B, RUNX2, S1PR2, SAA3P, SCN8A, SIRT4, SLC22A14, SLC24A1, SLC2A4, SLC4A10, SLC5A7, SLCO1A2, SMIM8, SMUG1, SNX27, SRD5A3, SRRT, STIP1, STMN3, TAF9B, TARDBP, TAS2R13,
TAS2R14, TAS2R4, TECPR2, TECTA, THRA, TIAM2, TIMM8A, TLL2, TMLHE, TNP2, TOP3A, TPT1, TRAPPC10, TRIM3, TRIM31, TRIP11, TRMT44, TRMU, TRPC3, TRPC5, TSPY1, TTTY2, TUBA8, TULP1, UBE3A,
UBXN1, ULBP1, ULK4, UNC13A, UNC5C, URB1, USP29, USP46, VENTXP1, VPS39, VRTN, WAPL, WHRN, ZBTB33, ZKSCAN7, ZKSCAN8, ZMYM3, ZNF132, ZNF224, ZNF234, ZNF362, ZNF484, ZNF839, ZSCAN2, ZSWIM1

Down-regulated or lower (300):
ACTR1A, ADRA1D, AGO1, ALX4, ANGPT4, ANXA2P3, APPBP2, ARHGEF16, ARSB, ART1, ASB7, ASIC4, ASMT, ATMIN, AVPR2, BCAP29, BMP8A, BMPR1A, BPY2, BRD7P3, BRF1, BRME1, BUB1, C22orf46P, CACNG2,
CACNG5, CADPS2, CBX2, CCZ1, CDYL, CENPB, CFAP44, CHCHD3, CHIA, CLCC1, CLIC4, CNGB3, CNOT4, COLQ, CRLF2, CRX, CRYBB2, DCLK2, DCLRE1B, DDX28, DELE1, DKKL1, DLEC1, DNAJA3, DNAJB12,
DNAJC16, DPYSL2, DR1, DRD3, DRD4, DRG1, EEF1B2, EMC3, ERC2-IT1, ESRRB, EXO5, FAM234B, FBXO24, FGF22, FGF6, FH, FOXE3, FOXJ3, FOXL1, FOXN3-AS2, FRS3, FZD9, GAB1, GATA2, GCC1,
GCNT2, GFI1B, GFPT1, GGTLC2, GLI2, GLRA1, GNRH2, GP6, GPR132, GPR25, GPRIN2, GRAP2, GUCA1B, H1-6, H2AP, HABP4, HDAC11, HFE, HNF1B, HOXA2, HOXB5, HOXD12, HPS6, HSBP1, HSPA12A,
HTR1A, HTR4, ICMT, IFNA21, IKBKE, IL17RC, IL1RAPL2, IL9R, INCENP, INSRR, IQGAP1, JMJD4, JPH2, KCNH1, KCNQ3, KCNQ4, KCNV2, KEL, KIAA0040, KIR2DL3, KIR2DL4, KIR2DS3, KLF15, KPLCE, KRT19P2,
KRT38, KRT83, KRT8P12, KRTAP1-3, KSR1, LARGE1, LILRA5, LILRA6, LILRB1, LIMD1, LINC01558, LINC01963, LOC100294145, LOC100508797, LOC729164, LOC730227, LRP5L, LRRC3, LRRC36, LRTM1, MAP2K7, MBL1P, MCPH1, MED25, MED8,
MFNG, MIIP, MIR622, MMP27, MTHFR, NCR1, NCR3, NENF, NHLH1, NIN, NKX6-1, NOCT, NOP56, NPAP1, NPBWR2, NPHP4, NUDT7, NUP88, OPN1SW, OPRL1, OR1A1, OR3A1, ORC5, PACC1, PAQR5,
PAX7, PDE3A, PGP, PGRMC1, PHKG1, PHLPP2, PLA2G2E, PLAA, PLEKHM2, POP1, POU3F4, PPIAL4A, PPIEL, PPIG, PPIL6, PPY2P, PRMT2IP, PSG1, PSMA5, PSMB5, PSMD2, PSMG1, PTGDR, PTGDR2, PTPN12,
PTPN21, PTPRB, PUS7L, RABIF, RAN, RASSF8, RBBP9, RBP3, RENBP, RFPL2, RHAG, RIF1, RNF122, RORB, RPS29, RPS3A, RPS7, RPS8, RRAGA, RXFP3, SAMD4B, SARDH, SCIN, SCN2B, SCNN1B,
SCNN1G, SEC13, SEC14L3, SH3PXD2A, SHOX, SIGLEC7, SIRPG, SIRT6, SKP1, SLC14A2, SLC19A4P, SLC22A13, SLC2A11, SLC66A3, SLC7A5, SLC8A1, SLITRK3, SMG8, SMPD1, SNTB2, SPECC1L, SPEG, SSTR1, ST8SIA2, STARD8,
SZT2, TAAR5, TADA3, TAF1A, TBL1Y, TBX10, TCF3, TCN2, TCP10L, TEDAR, TEX13B, TEX261, TFCP2L1, THOC5, TIMM23, TLE6, TMCO1, TMEM209, TMEM238L, TMEM59, TNK1, TNP1, TPGS2, TRBV10-2, TRIM10,
TRIM17, TRPM6, TRPV1, TTC21B, TYMS, UBOX5, UCP3, UTRN, VHL, VWA7, WDR55, WDR74, XIAP, ZKSCAN3, ZMPSTE24, ZMYM6, ZNF208, ZNF253, ZNF343, ZNF41, ZNF44, ZNF688, ZNF85, ZNRF4, ZPR1P1
